Organism: Homo sapiens
Source: Enrichr library RNAseq Automatic GEO Signatures Human
Set type: genes differentially expressed between conditions of a GEO RNA-seq study

Up-regulated or higher (250):
ABL2 AC006116.20 AKAP13 ANAPC1 ANKRD17 ANKRD20A11P ANLN AP3B1 APC ARCN1 ARHGAP11A ASPM ATAD2 ATAD5 AURKA BAZ1B BLM BUB1 BUB1B C1QBP CCDC34 CCDC77 CCNB1 CCNB2 CCNK
CCT2 CCT3 CCT5 CDC123 CDC20 CDC25A CDC27 CDC45 CDC6 CDCA2 CDKN3 CDV3 CENPE CENPF CEP135 CEP152 CHD4 CHD8 CIP2A CIT CKAP5 CLSPN CLTC CMBL CWC27
DCAF1 DDX21 DHX9 DIAPH3 DKC1 DLGAP5 DNA2 DNAJC7 DNAJC8 DNTTIP2 DYNC1H1 EBNA1BP2 ELL3 EME1 EPRS1 ERCC6L ESCO2 ESPL1 ETS2 EXO1 EXOSC9 FANCD2 FANCI FCRL1 FILIP1L
FLNB GEMIN5 GINS4 GM2A GTPBP4 H4C3 HERC1 HMGB1P1 HMGB2 HMGB3 HMMR HNRNPU HSP90AA1 HSP90AB1 HSPA1B HSPA8 HSPA9 HSPH1 HUWE1 IMMT IQGAP1 KAT7 KDM3B KIF11 KIF15
KIF20A KIF20B KIF22 KIF23 KIF4A KIFC1 KNL1 KNSTRN KPNA2 KPNB1 LAP3 LARS1 LCP1 LEO1 LMO7 MACC1 MAP1A MASTL MCM10 MCM8 MDC1 MDN1 MELK MFSD1P1 MGA
MKI67 MLLT11 MORC2 MRPL22 MRPS5 MTCH2 MTFR2 MTREX MUC16 MYBL2 MYH10 MYO1E NCAPD2 NCAPG NCAPG2 NCAPH NDC80 NDUFS1 NET1 NHSL2 NMUR1 NOSTRIN NPM1 NTAN1 NUCLEOLINP1
NUF2 NUP155 NUP205 NUSAP1 OAS1 ODC1 ODCP ORC1 OXSR1 PA2G4 PEG10 PLK1 PLK4 POLA1 POLH POLQ POLR1A POP1 PPIH PRC1 PRDM10 PRKCA PRKDC PRPF38A PRPF8
PRR11 PRRC2C PSG2 PSMD1 PSME4 PTTG1 RACGAP1 RAD51C RAD54L RANBP2 RASGRP1 RBL1 RP11-423H2.1 RP11-673C5.1 RRM2 RTTN RUMY1 SACK1A SAMHD1 SASS6 SF3A3 SGO1 SGO2 SHCBP1 SKA1
SKA3 SLC20A1 SMC1A SMC2 SMC4 SNRNP48 SNRPA1 SNW1 SNX18P3 SNX27 SON SPAG5 SPC24 SPC25 SPDL1 SPDYE11 SRRM1 SSB STIL STIP1 SYNE2 TAF1 TBL1X TFRC THOC2
TMEM236 TOP1 TOP2A TPX2 TRIP13 TSR1 TTF2 TUBA1C UBE2T UBR4 UGGT1 UIMC1 USP7 UTP20 UTP4 WBP11 WDR3 XRCC2 ZC3H13 ZC4H2 ZFR ZGRF1 ZNF887P ZNF93 ZWINT

Down-regulated or lower (250):
ABCB4, ACCS, ACSS1, ACVR2B, ADPRH, AFF1, AGAP3, AGBL2, AK4, ALDOC, AMY2B, ANKZF1, ARID5B, ARMCX2, ARPP21, AS3MT, ATF5, ATRNL1, BBIP1, BCAS1, BCL2, BCL2A1, BCL2L2, BEST3, BHLHE40,
BMF, BNIP3, BTG2, CALCOCO1, CASP4, CBLN3, CCDC141, CCDC191, CD81, CD82, CD96, CDC42BPB, CDR1, CEMIP2, CHAC1, CHI3L2, CIPC, CMTM3, CNR1, COQ8A, COXFA4L2, CPT2, CRB2, CREBRF, CREBZF,
CRELD2, CSTB, CTCFL, CTDSP2, CTSO, CXCR4, CYLD, CYP2R1, DDIT4, DENND11, DENND2D, DEPP1, DHRS4, DHTKD1, DNAJC5B, DTX3, EDEM1, EFNA5, EHBP1L1, ELOVL6, EMILIN2, EPM2AIP1, ERI1, ETV6, EVL,
F13A1, FAM117A, FAM162A, FAM9B, FBLN5, FBXL5, FCGBP, FCMR, FOXL1, FURIN, GAB1, GBE1, GPR18, GPR183, GRAMD1C, H1-0, H1-1, H4C6, H6PD, HENMT1, HERPUD1, HGSNAT, HLA-E, HOXA10, HPS4,
HRK, HSD17B6, ICAM1, IFT43, IFT57, IGHD, IGLV5-45, IL16, IMP4, INPP5D, INSR, JADE2, KCNA3, KCNMB4, KCNN3, KDM5B, KHNYN, KLHL21, KLRC2, LDLRAD4, LINC03040, LITAF, LRRC27, LRRC32, LRRK2,
LSS, LY86, MAP3K4, MBP, MMP25, MMRN1, MTHFR, MTURN, MVP, NBPF14, NFKBIA, NOL9, NR1I2, NRN1, NXPH4, NYNRIN, OGDH, OR13A1, ORAI2, OSBPL10, PACS2, PAM, PBXIP1, PCED1A, PELI2,
PFKFB4, PHYH, PIK3IP1, PIM1, PLCH1, PLXNC1, POFUT4, POU2AF3, POU4F1, PPFIA4, PPFIBP2, PRL, PSD3, PSMB8, PTGER4, PTPN18, PTPRE, PYHIN1, RAB34, RAG1, RAG2, RAPGEF2, RCSD1, REXO2, RHOH,
RIMBP3C, RNF135, ROCK1P1, RP11-705C15.2, RPL13A, RPL34, RPL36A, RPL37A, RPS15A, RPS20, RPS21, RPS23, RPS28, RPS29, RPS7, RUBCNL, RUNX3, SATB1, SERINC5, SESN2, SH3PXD2A, SHMT2, SHOX2, SLC12A6, SLC2A5,
SMO, SNTB1, SNX20, SOCS1, SOWAHD, SPRING1, ST3GAL1, TAGAP, TAS1R1, TBC1D4, TBL1Y, TECPR1, TMEM107, TMEM129, TMEM140, TMEM181, TMEM198, TMEM86A, TMTC2, TNFAIP3, TP53INP1, TRAF1, TRAF3, TRAF3IP3, TRAPPC6A,
TRBC2, TRIM44, TRO, TSC22D3, TSHZ1, TSPAN11, TXLNB, TXNIP, TYSND1, UBAC2, UHRF2, UNC119, USP40, UTRN, VEGFA, VLDLR, WNK2, XBP1, YPEL3, ZBED8, ZBTB48, ZC3H12D, ZNF395, ZNF763, ZNF862

Gene set: High-Dose Ascorbic Synergizes Anti-Pd1 GSE141444 1
Study: GSE141444
